Gene set: CPC013 MCF7 24H-BRD-K29699988-10.0
Species: Homo sapiens
Database: Enrichr library LINCS L1000 Chem Pert
Set type: genes differentially expressed after treatment with a drug or compound
Resource: https://clue.io/

Up-regulated or higher (26):
ADAM20, ADH5, AQP4, ARL2BP, ATAD2, ATP6V0B, ATP6V1E1, BHLHE40, BMP15, C1orf35, CENPS, CSF2RA, CYP4A11, DDX27, DECR2, DLEC1, DR1, FAH, FXYD7, GAS2, HLTF, IGFBP1, ISG20, NCKAP1, PSMC6,
TCF3

Down-regulated or lower (13):
AHCYL2, ATP6V0C, HR44, ATP6V0A2, PLPP3, CACNA1D, PDE4DIP, LAMA5, NUBP2, DNAJC9, AMD1, TRIB3, WASHC3
